Organism: Homo sapiens
Source: Enrichr library LINCS L1000 Chem Pert Consensus Sigs
Set type: genes differentially expressed after treatment with a drug or compound
Resource: https://maayanlab.cloud/sigcom-lincs/#/Download

Up-regulated or higher (244):
ABHD3, ACAT2, ACOT9, ACSL3, ACTG2, ADAMDEC1, ADH5, ADI1, ADK, ADORA2B, AIMP1, ALDH1A3, AP1S1, ARG2, ARHGDIB, ARPP19, ASNS, ATAD2, ATP10B, AURKA, BASP1, BCAS2, BIRC5, BMP4, C4BPB,
CAB39, CALB1, CBR3, CCNA2, CCNB1, CCNB2, CCND2, CD9, CDA, CDC42SE1, CDCA4, CDH1, CDK1, CDK5R1, CDKN3, CDS1, CEACAM5, CEMIP, CHIC2, CHMP2B, CKS2, CLCA1, CLDN4, CLDN8, CLTB,
CNIH4, COL17A1, COMMD10, COMMD8, COPS4, COX7B, CREB1, CRK, CST6, CXCL13, CXCL14, DACH1, DBF4, DCTPP1, DHRS2, DLGAP5, DNM1L, DUOX2, DUSP14, EBP, EFEMP1, EIF4E, ELK3, EMP2, ENOPH1,
EPB41L4B, EPCAM, EPHA3, EPHB2, ESRP1, ESRP2, F3, FABP1, FABP5, FAM162A, FERMT1, FGFBP1, FILIP1L, FLNB, FN1, FOXF1, FSD1, FST, FXYD3, FZD5, GALNT3, GDPD5, GGCT, GINS2, GLRX3,
GNA15, GPA33, GPATCH8, GPRC5A, GPX2, GRK5, GRPEL1, HACD2, HHEX, HIGD1A, HMGB3, HMGCS2, HNRNPL, HPGD, HRAS, HSD11B2, HSD17B6, HUS1, ID1, ID3, IKZF1, IL1RN, ITGAE, JPT1, KIF14,
KIF20A, KLK10, KLK2, KLK3, KPNA2, KRT18, KRT20, LAMB3, LCP1, LGALS4, LMO3, LPP, LRP4, MAOA, MBD2, MECOM, MED28, MICAL2, MKI67, MOB4, MPZL2, MRPL13, MRPL42, MRPL58, MRPS7,
MTUS1, MUC13, MXRA7, MYBPC1, MYO1B, NAT1, NCAPD3, NDUFAB1, NEDD4L, NELL2, NKX3-1, NMU, NOS3, NOX1, NQO1, NR2F2, NUP37, NUP50, NUP85, NXN, ODC1, OIP5, P2RX5, PALLD, PCLAF,
PCP4, PDCD10, PFDN4, PGAM1, PHACTR2, PKP2, PLA2G2A, PLEK2, PLK1, PLS3, POLE2, POLR3K, PPP1R13B, PPP3CA, PRIM1, PRR15L, PRSS8, PSAT1, PSMD6, PTGIS, PTGS2, PTK6, PTTG1, PYCARD, RAB11FIP1,
RAB25, RAB5IF, RAD51C, RAP1GDS1, RCAN2, REEP5, RHOBTB3, RPA3, RPS4Y1, S100A2, S100P, SC5D, SCD, SCNN1A, SLC12A2, SLC26A3, SNAP25, SNRPD1, SNRPG, SORD, SPINK1, SPINK4, SS18L2, ST3GAL5, STK39,
TACSTD2, TBC1D9, TCF21, TFCP2L1, THBS1, TIGAR, TIMP3, TMEM106C, TMPO, TPM4, TPX2, TSPAN7, TXNDC9, UCHL3, UPP1, USP7, VIL1, ZBED2, ZFYVE21

Down-regulated or lower (246):
SMARCA2, OBSL1, PPFIBP1, TSPYL5, MUC5B, IVNS1ABP, NME3, SLC16A4, TMEM132A, LAMP3, JUND, COL6A1, OAS2, APOBEC3G, TRIM22, OGDHL, NID1, LY6E, MDK, PDZK1, HLA-F, CLDN10, CEBPB, TAPBP, SORBS2,
TMEM45A, GDI1, PRKCSH, SALL1, TSKU, COL21A1, TFPI2, PDK4, VCAM1, PRAF2, DCBLD2, SIDT2, GRB14, TNFAIP3, CEBPA, HLA-DRB1, WFDC2, MME, STC1, SSBP2, OSMR, PRTN3, NES, NUCB1, PAPSS2,
TNFRSF1A, GAA, ALDH1A1, ADGRG2, GPAA1, ESYT1, TCN1, PLD3, SAMHD1, PTP4A3, TRIB2, CTSO, SLCO4C1, CPM, COXFA4L2, UCHL1, GAS1, SLC3A1, CX3CL1, DUSP6, MAGEH1, HLA-B, CCDC198, ZNF423, OXA1L,
NRCAM, BHLHE41, PRSS21, ALDH3B1, DIP2C, SLC47A1, VCAN, GPER1, HEY1, NTS, SLC38A10, DLK1, LDOC1, PABPC4, TAP1, MAN2A1, IRF9, RRAGD, CRIP2, IL1R1, GSDME, PCSK5, IFITM1, FCGRT, CA12,
SCGB2A2, TFPI, SLC6A8, SELENOP, PBXIP1, BICC1, MCOLN1, GPX7, GANAB, GABRP, PLSCR4, MYRF, RSAD2, TNFRSF21, ZDHHC11, ZSCAN18, CRYAB, PROM1, IRS1, DNM1, FKBP2, VTCN1, HGF, CFB, SLC25A1,
IFI44L, LRP12, FMO2, GLG1, NOTCH3, BTN3A3, AMPD2, CYBA, GNAI1, PTX3, SLC1A1, NME5, PLAAT3, TMX4, NPTX2, SLC4A4, DEFB1, SLC22A4, KRT14, MAGED1, SERPINA5, TNFSF10, BTG1, MMP1, MMP10,
OS9, APOL1, FMO3, SERPINB4, CXCL2, BEX1, DENND5A, KCNK3, PLIN2, TBXA2R, ETV5, TLE4, GALC, MCF2L, CFI, LTF, ANPEP, TNFAIP6, NT5E, CHMP4A, LGALS3BP, CD36, FMO1, EMX2, TNFAIP2,
UCP2, ARMCX1, SEMA4C, CHGB, IFT122, SCGB1D2, ARHGEF40, CADPS2, TMEM140, ETV1, PSAP, CD74, SSPN, TCTN1, NPR3, CXCL5, MX1, RHOBTB1, FXYD2, PTN, DZIP1, WASHC4, DEPTOR, SPARC, YIPF3,
PNMA8A, PDGFC, COL18A1, SLC17A3, SCGB2A1, COL6A2, IFI44, TPPP3, TXNIP, SELENBP1, ASPH, HLA-A, BBOX1, CCNA1, MAP9, FAM149A, CP, IDO1, RNASET2, ARMCX2, CDH2, LRIG1, LTBP3, IGFBP3, S100A7,
TPP1, SEZ6L2, BSCL2, PLAAT4, CRAT, MEST, RBP1, LGR5, ACADVL, FARP1, HP, IFIH1, SFRP1, RARRES1, AOX1, ADA2, CLEC11A, CHI3L1, MAOB, TUBB2B, PDZK1IP1

Gene set: Paraquat
